BF-53-AT13_1uM
Homo sapiens, Harmonizome dataset NIBR DRUG-seq U2OS MoA Box Gene Expression Profiles

Dose=1uM, 8-chloro-N-(4-(methylcarbamoyl)pyridin-2-yl)spiro[chroman-2,4'-piperidine]-1'-carboxamide, scd inhibitor targeting SCD (Novartis, 46913826)

Link: https://pubchem.ncbi.nlm.nih.gov/compound/46913826
Set type: drug perturbation
Association: gene-drug perturbation associations by differential expression of gene following drug perturbation
Measurement: gene expression by RNA-seq

Decreased expression (1):
COG8
